ERMAP
Homo sapiens, CM4AI KOLF21J CRISPRi Gene Perturbation Atlas, Harmonizome

Up-regulated genes (231):
KCNA3, FNDC5, HESX1, LRCOL1, DYDC1, GTF2H3, N4BP2L1, EFCAB14, CTTNBP2, STK11, NABP1, SPRR2E, SOX1, TDO2, TLDC2, CCDC163, DNM3, CTSO, CCDC195, CMTM1, PPFIA4, CLCNKA, DOCK7, COPS2, ARPC5L,
CDC26, NMUR2, ASDURF, KCNH2, POTEF, VSTM2A, SH2D1B, CTRB1, ABCD2, LMF1, C20orf204, CAPN9, PPBP, FBXO40, GALP, SLC26A1, NAPSA, OR1R1, ELOVL3, ZG16, ANXA13, CYP4B1, HTR3E, HUS1B, MAJIN,
FOXD1, MRPS16, PCSK1N, ZYG11A, IL12RB1, COL22A1, LTK, CCDC126, IRX4, NOTCH2NLB, FAM228A, TMC8, MIDN, HTR6, OTOA, DDX47, EDDM3B, VCX3A, ADRA1B, MDGA1, GRXCR2, SIDT1, MAP1LC3C, SACK1A, PPP1R14D,
GPD1, SP5, RP1, CACNG1, PRPH, SLC36A2, MBD4, NUDT9, GOLGA8N, APOL1, CCL17, OR56A4, ZNF285, RHNO1, C9orf152, MEF2D, SCN2B, ERFL, RAMAC, IZUMO3, SERPINA11, SEC14L1, MCCD1, C6orf58, SLC30A6,
IRX1, ATP12A, TNIK, LILRB3, ASB9, LGI1, TAT, IFIT2, CATSPERZ, KCNK7, EREG, HHATL, SLC6A2, KCNA1, SFTA2, CTAGE15, CALML6, C1QTNF1, IL4, CYP21A2, OXCT2, ZFAND3, KRT3, OR9A2, SLC5A7,
PGA5, ANKRD45, SGTA, TK1, LORICRIN, SPATA9, MMP3, LPO, SRL, ZNF354B, AMBP, MORN5, ANKRD2, PDF, LILRA6, ACVRL1, AIPL1, LRRC72, IMPG2, RANBP3L, FLACC1, CTAGE1, FGF9, SLC22A6, AK7,
BAAT, LFNG, LPA, SLC6A5, GFRAL, WDR97, ALOX15B, UBL7, ALPG, MMP20, ITGA11, PSD2, RD3, NEDD1, TTC4, TTC24, FICD, NOX1, LACTB2, BAHCC1, GLYATL1B, ABCA10, NXPH4, ARHGAP36, CCL5,
CCDC83, TNFRSF18, BCAR1, PMP2, PRAP1, ANKRD30A, TBC1D1, CELA1, TSEN2, PAPOLB, COQ8A, CDH10, SIGLEC11, NCOA6, NUDT13, CATSPERH, ENKD1, FRMD7, GOLGA8R, KCNH4, TUG1, OAS1, WFDC6, NASP, C22orf31,
FOXA1, ZFPM1, ZNF467, PSME1, ALG1L2, ISLR, ATF7IP, RIMBP2, FABP12, CCDC87, FOXA2, SRPRB, LDHA, CX3CR1, PRG4, RXFP1, KDM4B, CYP26A1, CCT2, GNAT2, CYP2A6, LANCL3, TECRL, AQP3, CCR9,
EIF3E, SMLR1, PPIA, SUSD1, OST4, H2AC19
